Gene list: LJP006 PC3 24H-nintedanib-3.33
Species: Homo sapiens
Database: Enrichr library LINCS L1000 Chem Pert
Set type: genes differentially expressed after treatment with a drug or compound
Resource: https://clue.io/

Up-regulated or higher (11):
- C1QTNF3 (C1q and TNF related 3)
- KRT7 (keratin 7)
- KRT8 (keratin 8)
- LTBP3 (latent transforming growth factor beta binding protein 3)
- MME (membrane metalloendopeptidase)
- MSLN (mesothelin)
- PFKL (phosphofructokinase, liver type)
- PIK3C2B (phosphatidylinositol-4-phosphate 3-kinase catalytic subunit type 2 beta)
- STK10 (serine/threonine kinase 10)
- TAPBP (TAP binding protein)
- TKT (transketolase)

Down-regulated or lower (41):
ADI1, DEFB1, EIF5A, COCH, LAPTM4B, C6orf62, USP6NL, MAL, IARS2, PECAM1, CCL20, FCGR2B, CBR3, CCNG2, NFATC3, LAMP5, CRISP3, CEACAM6, TUBB2A, PELI1, ECM1, XIST, CLEC2B, RGS5, CD93,
HPGD, LYPD1, CTSC, WNT5A, RAB38, SYT1, COL1A2, IGFBP2, YWHAE, DENND1B, TMSB15A, PAWR, SLC26A2, MT1E, PMP22, ABAT
